# Plicamycin_SW 1271

Organism: Homo sapiens
Source: Harmonizome dataset Tahoe Therapeutics Tahoe 100M Perturbation Atlas
Set type: drug perturbation
Association: gene-drug perturbation associations by differential expression of gene following drug perturbation
Measurement: gene expression by RNA-seq

Plicamycin perturbation in SW 1271 cell line (Tahoe Therapeutics)

Increased expression (100):
- PTMA (prothymosin alpha)
- HSP90AB1 (heat shock protein 90 alpha family class B member 1)
- NPM1 (nucleophosmin 1)
- HSP90B1 (heat shock protein 90 beta family member 1)
- SEC23A (SEC23 homolog A, COPII component)
- GOLGA4 (golgin A4)
- TAF1D (TATA-box binding protein associated factor, RNA polymerase I subunit D)
- CANX (calnexin)
- HNRNPU (heterogeneous nuclear ribonucleoprotein U)
- RSRC2 (arginine and serine rich coiled-coil 2)
- SETD5 (SET domain containing 5)
- WAC (WW domain containing adaptor with coiled-coil)
- NUP58 (nucleoporin 58)
- PCBP2 (poly(rC) binding protein 2)
- SET (SET nuclear proto-oncogene)
- ECT2 (epithelial cell transforming 2)
- NAP1L1 (nucleosome assembly protein 1 like 1)
- CBFA2T2 (CBFA2/RUNX1 partner transcriptional co-repressor 2)
- MYH9 (myosin heavy chain 9)
- PIKFYVE (phosphoinositide kinase, FYVE-type zinc finger containing)
- SNRNP200 (small nuclear ribonucleoprotein U5 subunit 200)
- EEF1A1 (eukaryotic translation elongation factor 1 alpha 1)
- HSP90AA1 (heat shock protein 90 alpha family class A member 1)
- RAD23B (RAD23 nucleotide excision repair protein B)
- HELZ (helicase with zinc finger)
- CLTC (clathrin heavy chain)
- ETNK1 (ethanolamine kinase 1)
- HOOK2 (hook microtubule tethering protein 2)
- AKAP10 (A-kinase anchoring protein 10)
- LCORL (ligand dependent nuclear receptor corepressor like)
- CKAP5 (cytoskeleton associated protein 5)
- SPTBN1 (spectrin beta, non-erythrocytic 1)
- LRRFIP2 (LRR binding FLII interacting protein 2)
- KIAA1958 (KIAA1958)
- SREK1 (splicing regulatory glutamic acid and lysine rich protein 1)
- HIF1A (hypoxia inducible factor 1 subunit alpha)
- SNX13 (sorting nexin 13)
- PHC3 (polyhomeotic homolog 3)
- UBA6 (ubiquitin like modifier activating enzyme 6)
- TNIP1 (TNFAIP3 interacting protein 1)
- TPR (translocated promoter region, nuclear basket protein)
- TXNRD1 (thioredoxin reductase 1)
- MMAB (metabolism of cobalamin associated B)
- TMF1 (TATA element modulatory factor 1)
- YBX1 (Y-box binding protein 1)
- P4HA1 (prolyl 4-hydroxylase subunit alpha 1)
- PCMT1 (protein-L-isoaspartate (D-aspartate) O-methyltransferase)
- RARS1 (arginyl-tRNA synthetase 1)
- RAB6A (RAB6A, member RAS oncogene family)
- FANCI (FA complementation group I)
- ARHGAP5 (Rho GTPase activating protein 5)
- CASC3 (CASC3 exon junction complex subunit)
- EEF2 (eukaryotic translation elongation factor 2)
- UBR4 (ubiquitin protein ligase E3 component n-recognin 4)
- AHCTF1 (AT-hook containing transcription factor 1)
- MED17 (mediator complex subunit 17)
- CNOT1 (CCR4-NOT transcription complex subunit 1)
- XPO1 (exportin 1)
- BAZ1B (bromodomain adjacent to zinc finger domain 1B)
- DYRK1A (dual specificity tyrosine phosphorylation regulated kinase 1A)
- COPA (coat protein complex I subunit alpha)
- WDR43 (WD repeat domain 43)
- MATR3 (matrin 3)
- HNRNPA1 (heterogeneous nuclear ribonucleoprotein A1)
- GOLT1B (golgi transport 1B)
- ZCCHC7 (zinc finger CCHC-type containing 7)
- FXR1 (FMR1 autosomal homolog 1)
- CAPRIN1 (cell cycle associated protein 1)
- HNRNPC (heterogeneous nuclear ribonucleoprotein C)
- KDM6A (lysine demethylase 6A)
- ATP13A3 (ATPase 13A3)
- TPM3 (tropomyosin 3)
- ABCF1 (ATP binding cassette subfamily F member 1)
- UBA2 (ubiquitin like modifier activating enzyme 2)
- HNRNPH3 (heterogeneous nuclear ribonucleoprotein H3)
- CEP95 (centrosomal protein 95)
- EIF3E (eukaryotic translation initiation factor 3 subunit E)
- ACBD3 (acyl-CoA binding domain containing 3)
- HNRNPDL (heterogeneous nuclear ribonucleoprotein D like)
- TBC1D15 (TBC1 domain family member 15)
- TTK (TTK protein kinase)
- NUMA1 (nuclear mitotic apparatus protein 1)
- DNAJC5 (DnaJ heat shock protein family (Hsp40) member C5)
- CENPF (centromere protein F)
- SUCO (SUN domain containing ossification factor)
- RNMT (RNA guanine-7 methyltransferase)
- BCLAF1 (BCL2 associated transcription factor 1)
- GAS2L3 (growth arrest specific 2 like 3)
- NCKAP1 (NCK associated protein 1)
- SAFB (scaffold attachment factor B)
- TOP2B (DNA topoisomerase II beta)
- ZC3H13 (zinc finger CCCH-type containing 13)
- RPS12 (ribosomal protein S12)
- SPAG9 (sperm associated antigen 9)
- SRP54 (signal recognition particle 54)
- ORC4 (origin recognition complex subunit 4)
- UBR5 (ubiquitin protein ligase E3 component n-recognin 5)
- CXCL8 (C-X-C motif chemokine ligand 8)
- ATXN2 (ataxin 2)
- CALR (calreticulin)

Decreased expression (100):
GAPDH, FNDC3B, TMSB10, PLOD2, TPT1, VIM, ZC3HAV1, ITGA2, DST, ZBTB20, PKM, CD44, SERPINE2, PHLDB2, PRKCA, EGR1, IMMP2L, SLC38A2, FMNL2, SH3KBP1, ANGPTL4, HMGA2, LDHA, IGF2, RPLP1,
ZSWIM6, ATXN1, PALM2AKAP2, FTH1, RIGI, IGFBP3, RPL35A, KCNMA1, DPYD, NT5E, IL1RAP, N4BP2L2, RORA, SVIL, ENO2, TBC1D8, VMP1, PRSS23, ANXA2, PITPNC1, RAI14, OSMR, MAP4K4, ATG7, SEMA3A,
BASP1, MTHFD1L, CALM1, DDX5, ANKRD11, NEDD4, NCEH1, BMPR2, UACA, IGF2BP2, FMN1, FLNB, PRR16, ERBIN, TIMP1, TANC2, NFE2L2, NALCN, ERC2, EXT1, BPTF, DNER, PNRC1, ARHGEF28, SLC25A37,
MACF1, MARK3, EIF4G3, DYNLRB1, ASAP2, SEMA3C, HIVEP2, PCED1B, RPLP2, MT2A, RAD51B, BICD1, INTS6, SDCCAG8, ATP2B1, ZNF609, AHNAK, PRH1, NBEA, IL6ST, FAM3C, CD55, TRIO, IGF2BP3, SPDL1
